Organism: Homo sapiens
Source: Enrichr library LINCS L1000 Chem Pert
Set type: genes differentially expressed after treatment with a drug or compound
Resource: https://clue.io/

Up-regulated or higher (94):
AASS, ADARB1, ADH5, ALG12, AOX1, ASPN, BRD3OS, BTD, CA4, CARMIL1, CCL25, CDH3, CEP76, CILP, CLCNKB, CLN3, COPS7B, COPS8, CPD, DBI, DDX28, DDX4, DICER1, DTNA, EAPP,
EDEM2, ENTREP3, EP300, ERGIC3, FAM234B, FBXO9, GFUS, GRIK1, GYG2, H2BC8, HDAC6, HNRNPA3, HTR5A, IDH3B, IER3IP1, IL13RA1, IL22RA1, JPT2, KBTBD2, KDM4A, KLF9, LEPROTL1, LMO4, LOC100170939, LSM14A,
MAP2K2, MAPKAP1, MARS1, NCR3, NOC2L, NPAS2, NPEPL1, NPHP4, PATJ, PAX4, PDE6G, PKLR, PLCE1, POU4F2, PPFIBP2, PPIA, PRPF18, PRPF4, PSMB5, PTK2B, PXMP2, REEP4, REEP5, RPAP1, RPS6KB1,
SDHD, SEC23A, SH3BP5, SLC27A3, SOX11, SYNGR3, TANK, TBC1D1, TCF12, TCF3, TCP10L, TCP10L3, TJAP1, TM4SF1, USP7, WNT7A, WSB2, YIPF1, ZFAND5

Down-regulated or lower (76):
- ADAM20 (ADAM metallopeptidase domain 20)
- ADCK2 (aarF domain containing kinase 2)
- ADGRB3 (adhesion G protein-coupled receptor B3)
- AGRN (agrin)
- AKR1C1 (aldo-keto reductase family 1 member C1)
- APOF (apolipoprotein F)
- APRT (adenine phosphoribosyltransferase)
- ARHGAP15 (Rho GTPase activating protein 15)
- ARPP19 (cAMP regulated phosphoprotein 19)
- ASAP3 (ArfGAP with SH3 domain, ankyrin repeat and PH domain 3)
- ASGR2 (asialoglycoprotein receptor 2)
- ASMT (acetylserotonin O-methyltransferase)
- ATP6V0A2 (ATPase H+ transporting V0 subunit a2)
- ATXN7L1 (ataxin 7 like 1)
- BABAM2 (BRISC and BRCA1 A complex member 2)
- BCAT1 (branched chain amino acid transaminase 1)
- BCAT2 (branched chain amino acid transaminase 2)
- BMP2K (BMP2 inducible kinase)
- BTC (betacellulin)
- C2 (complement C2)
- C6orf62 (chromosome 6 open reading frame 62)
- CADM3 (cell adhesion molecule 3)
- CAPNS1 (calpain small subunit 1)
- CASP10 (caspase 10)
- CCL18 (C-C motif chemokine ligand 18)
- CCNB1 (cyclin B1)
- CD8B (CD8 subunit beta)
- CDC5L (cell division cycle 5 like)
- CDH2 (cadherin 2)
- CHKA (choline kinase alpha)
- COA3 (cytochrome c oxidase assembly factor 3)
- CORO1A (coronin 1A)
- CRIM1 (cysteine rich transmembrane BMP regulator 1)
- CRY2 (cryptochrome circadian regulator 2)
- CYP1A1 (cytochrome P450 family 1 subfamily A member 1)
- CYTL1 (cytokine like 1)
- DDX17 (DEAD-box helicase 17)
- DHRS2 (dehydrogenase/reductase 2)
- DLGAP4 (DLG associated protein 4)
- DNAJC4 (DnaJ heat shock protein family (Hsp40) member C4)
- DOCK9 (dedicator of cytokinesis 9)
- DRG1 (developmentally regulated GTP binding protein 1)
- EEF1D (eukaryotic translation elongation factor 1 delta)
- EPB41L1 (erythrocyte membrane protein band 4.1 like 1)
- ERG (ETS transcription factor ERG)
- ESRP2 (epithelial splicing regulatory protein 2)
- ESRRA (estrogen related receptor alpha)
- ESS2 (ess-2 spliceosome associated protein)
- FBXO38 (F-box protein 38)
- FKBP4 (FKBP prolyl isomerase 4)
- FXYD5 (FXYD domain containing ion transport regulator 5)
- GABRA4 (gamma-aminobutyric acid type A receptor subunit alpha4)
- GNA15 (G protein subunit alpha 15)
- GRB14 (growth factor receptor bound protein 14)
- H2BC8 (H2B clustered histone 8)
- H4C4 (H4 clustered histone 4)
- HADHA (hydroxyacyl-CoA dehydrogenase trifunctional multienzyme complex subunit alpha)
- IL17RC (interleukin 17 receptor C)
- MMP1 (matrix metallopeptidase 1)
- NMT1 (N-myristoyltransferase 1)
- NPRL2 (NPR2 like, GATOR1 complex subunit)
- OR2W1 (olfactory receptor family 2 subfamily W member 1)
- PTPRA (protein tyrosine phosphatase receptor type A)
- QTMAN (queuosine-tRNA mannosyltransferase)
- RETREG2 (reticulophagy regulator family member 2)
- SUB1 (SUB1 regulator of transcription)
- TNFRSF4 (TNF receptor superfamily member 4)
- UFM1 (ubiquitin fold modifier 1)
- ZNF783 (zinc finger protein 783)
- ZNF79 (zinc finger protein 79)
- ZNHIT2 (zinc finger HIT-type containing 2)
- ZNHIT6 (zinc finger HIT-type containing 6)
- ZSCAN12 (zinc finger and SCAN domain containing 12)
- ZSCAN18 (zinc finger and SCAN domain containing 18)
- ZSCAN2 (zinc finger and SCAN domain containing 2)
- ZYX (zyxin)

Gene list: CPC006 AGS 6H-BRD-K94325918-10.0
